siRNA GSE31118 mcf7:15
Homo sapiens, Enrichr library MCF7 Perturbations from GEO

Study: GSE31118
Set type: genes differentially expressed in MCF7 cells after a perturbation
Resource: http://www.ncbi.nlm.nih.gov/geo/

Up-regulated or higher (401):
ABCA12, ABCB6, ABCC2, ABHD4, ACADVL, ACOT13, ACTR6, ADAMTS1, ADAMTS9, ADGRF4, AEN, AIFM2, ALDH1L2, ALKBH6, ALKBH8, ALOX12P2, ALOXE3, ALS2, ANAPC1P1, ANKEF1, AP4B1, APOL2, ARHGAP20, ARHGAP31, ARHGAP36,
ARHGAP42, ARRDC4, ASF1A, ATG4A, ATP10D, ATP2B4, ATP6V0D2, B4GALNT1, BAIAP2L1, BBS12, BEX5, BLOC1S2, BLVRB, BRF2, BRINP2, BRWD3, C1S, C9orf72, CA2, CA8, CABYR, CAPN2, CAPS2, CASP4, CASP8,
CCDC110, CCDC126, CCL26, CCNB1IP1, CCNYL1, CD109, CDH26, CDKN1A, CEMIP, CEP126, CEP170, CFAP119, CFAP47, CHAC1, CLCA2, CLPB, CLSTN3, CMAHP, CNKSR3, CPA6, CROT, CT45A5, CTH, CTSD, CXCL12,
CYB5D1, CYB5R1, CYP4F11, DCUN1D3, DDIT3, DDIT4, DDX60L, DENND2C, DEPTOR, DGKA, DHDDS, DMAC2, DNAJC18, DNAJC2, DNTTIP2, DOLPP1, DPCD, DPH3, DUSP19, DUSP4, DYNC1I1, EAF2, ECM1, EDA2R, EGF,
EGR3, EID3, EIF4H, EPDR1, ERAP2, ERCC8, ERO1B, ERRFI1, ETNK2, ETV5, FAS, FBXO16, FBXO30, FICD, FKBP14, FLAD1, FMN1, FRK, FTL, G6PC3, GAB2, GABARAPL1, GAD1, GADD45A, GBA1,
GBP3, GCLM, GCNT2, GDF15, GLA, GLRX, GNA14, GNPDA2, GPAT3, GPATCH2L, GPR87, GPX2, GPX3, GPX8, GREB1, GULP1, HARS1, HELB, HEY2, HFE, HMGN5, HMOX1, HSD17B12, HSPA12A, HSPA13,
HSPA1B, HSPA4L, HSPB8, HTATIP2, IFRD1, IKZF5, IL18, IL20, IL6R, INTU, ISG20, ITGA5, ITIH2, JAK2, JAKMIP2, KBTBD8, KCNAB2, KCNJ5-AS1, KCTD9P6, KIAA0319, KIAA0825, KIAA1217, KIF5A, KLF7, KPNA7,
KRT10, KRT6C, LAMA3, LAMC2, LCP1, LGALS8, LIF, LMBRD2, LMLN, LOC100129118, LOC100289222, LPAR6, LRP1B, LRP8, LRRC49, LRRK2, LURAP1L, MAMLD1, MAN2B1, MAP1B, MAPRE2, MAPRE3, MARS1, MCTP2, MDM2,
ME1, MED31, MICB, MIR22HG, MLKL, MLLT11, MMP1, MMP13, MOB3C, MOK, MORN4, MOSPD1, MR1, MSMB, MSRB1, MTF1, MTO1, NABP1, NAP1L2, NAV2, NBPF4, NIBAN1, NIM1K, NIPAL1, NIPAL3,
NIT2, NMRAL2P, NPY1R, NQO2, NRIP1, NXPE3, OPN1MW2, OSGIN1, OSMR, P4HA2, PARM1, PCDHA12, PCDHA6, PCDHA7, PCDHB16, PCDHB2, PCDHB4, PCDHGA1, PCDHGA2, PCDHGA4, PCYT1A, PDZK1, PELO, PGR, PHF1,
PHTF1, PIR, PITHD1, PKIB, PLA2G4F, PLCH1, PLTP, PMAIP1, POC5, POP1, PPP1R3B, PRECSIT, PROS1, PRSS23, PSG8, PSMB3, PSMC4, PSMD13, PSMD14, PSMD2, PSME4, QPCT, RAI14, RASGRP1, RBM11,
RBM24, RDH11, REEP1, RERG, RNASEL, RNFT1, ROM1, RPS6KA6, RPS6KC1, RRP12, RTCA, RUVBL2, S100P, SCARNA15, SCPEP1, SDCBP2, SEC24D, SEL1L3, SERPINA3, SERPINB5, SERPINB8, SERPINB9, SESN2, SGK3, SGTB,
SHC1, SHC4, SHMT2, SLC10A5, SLC10A7, SLC16A13, SLC16A4, SLC18B1, SLC22A15, SLC26A2, SLC2A1, SLC36A4, SLC38A6, SLC3A2, SLC46A3, SLC7A11, SLC7A5, SLC9A9, SMOX, SMPDL3B, SNORA40, SNORD25, SNORD77, SNX10, SPATA18,
SPATA41, SPATS2, SPINK1, SPTBN1, STAT4, STC1, STC2, STK17A, STOX2, STYK1, SULT1A1, SULT1A2, SYTL5, TANGO2, TANGO6, TBC1D19, TDO2, TEX14, TFF1, THRB, TLR2, TLR6, TM2D2, TMEM144, TMEM154,
TMEM161A, TMEM164, TMEM182, TMEM67, TMT1B, TNFRSF10A, TNFRSF10B, TOMM40L, TRBV28, TRIM16, TRIM38, TRIM5, TRPV3, TTLL7, TUBA4A, TUBB4A, TXLNB, TXNRD1, UBASH3B, UBR1, UBR3, UBR4, UCHL1, UGT2B15, ULBP1,
ULBP3, USP5, VEGFD, VIPAS39, VPS37A, WHAMMP3, XAGE5, ZFAND2A, ZNF10, ZNF165, ZNF204P, ZNF221, ZNF222, ZNF229, ZNF234, ZNF235, ZNF284, ZNF382, ZNF483, ZNF674, ZNF772, ZNF793, ZNHIT1, ZNRD2, ZSCAN30,
ZSWIM6

Down-regulated or lower (197):
PTGER3, GRM4, NFKBIA, TLE1, ACAA2, LOC284379, ST8SIA4, CLMN, SLIT2, ERGIC1, BMF, ZFP36L2, EPHA7, ABLIM3, HCAR3, HCAR2, GPR137C, GALNT12, RAB27B, ATP6V0A4, EVL, CRISPLD2, CRIM1, UPK3A, SALL4,
CYP4Z2P, STOX1, ERBB3, SPRY1, THEM4, CRISP3, EDIL3, ADGRG6, TGFB3, PDE1A, SERF2, FAM110B, TIMP2, NECTIN3, SPDYE6, NPC2, DRAM1, UPK2, SLIT1, SHISA2, CACNG4, LRRN1, FUT9, ACHE, ZIC3,
OR2B6, CCDC68, HOXC13, GPR160, MARCKS, H2BC12, CTNND2, DKFZP434E1119, GSTT4, KRT80, HILPDA, HMCN1, ATP8A1, PLGRKT, SHISA9, BPIFA4P, YPEL3, NCAM2, IKZF2, UPK1A, ERVMER34-1, PTMS, ARSG, LOC100289349, GINS2,
CD47, TACSTD2, TBC1D9, CD24, POGLUT3, DKK1, H2BC7, MSX2, ACKR3, GDPD3, TRERF1, MEF2C, TSTD1, TSPAN12, CDR1, CLEC2D, TACC1, CMYA5, MME, ERP27, RIN2, CDK6, CYP4V2, PLEKHS1, GPNMB,
LDLRAD4, OTUD1, VIPR1, MACROD1, FBP1, HEBP1, GRHL3, HAPLN1, SYT7, CCSER1, EFEMP1, RPLP2, NT5E, GXYLT2, EPB41L4A, LOC100127886, ANKRD34B, PMEPA1, CRABP2, TNS3, SPIRE2, MAP2, CABLES1, STON1, ANKS6,
CLIP4, ZNF704, EPAS1, APOBEC3B, VGLL1, MMP16, PRKG1, LDOC1, MAZ, GUSB, AMTN, PCSK6, ID2, ELF5, PVALB, MECOM, SLC44A2, LUZP2, LOC728715, IL1R1, FERMT1, KCNJ3, VEGFB, PGM5, SLC1A2,
SORL1, ZC3H6, TPK1, CCDC146, NELL2, ANAPC15, SHANK2, MUC3A, GRAMD2B, ATP6V1C2, CEP15, BCAM, NBEA, LOC389607, PPP1R3C, BMP7, NPNT, CAB39L, GABBR2, BCAS1, AASS, EFHD1, HCAR1, STON1-GTF2A1L, LOC100128838,
CLDN1, AIF1L, GRB14, TGFB2, ITGB6, NAALADL2, SMYD2, RWDD2A, CTSO, EGR1, CD9, CDK14, CDYL2, CSTA, CAV1, LOC100287721, EPHA4, SYCP2, RGS6, CAMK2N1, TFPI, LOC100288447
